# Bortezomib_SW 1088

Organism: Homo sapiens
Source: Harmonizome dataset Tahoe Therapeutics Tahoe 100M Perturbation Atlas
Set type: drug perturbation
Association: gene-drug perturbation associations by differential expression of gene following drug perturbation
Measurement: gene expression by RNA-seq

Bortezomib perturbation in SW 1088 cell line (Tahoe Therapeutics)

Increased expression (100):
- HSP90AA1 (heat shock protein 90 alpha family class A member 1)
- HSP90AB1 (heat shock protein 90 alpha family class B member 1)
- NDRG1 (N-myc downstream regulated 1)
- HSPA8 (heat shock protein family A (Hsp70) member 8)
- HSPD1 (heat shock protein family D (Hsp60) member 1)
- ZC3HAV1 (zinc finger CCCH-type containing, antiviral 1)
- UBC (ubiquitin C)
- HSPA5 (heat shock protein family A (Hsp70) member 5)
- HYCC1 (hyccin PI4KA lipid kinase complex subunit 1)
- HNRNPC (heterogeneous nuclear ribonucleoprotein C)
- LRRFIP1 (LRR binding FLII interacting protein 1)
- TGFBI (transforming growth factor beta induced)
- KIF1B (kinesin family member 1B)
- COL6A3 (collagen type VI alpha 3 chain)
- FTH1 (ferritin heavy chain 1)
- HSPB1 (heat shock protein family B (small) member 1)
- DNAJB1 (DnaJ heat shock protein family (Hsp40) member B1)
- HSPA1B (heat shock protein family A (Hsp70) member 1B)
- AFF4 (ALF transcription elongation factor 4)
- TIMP3 (TIMP metallopeptidase inhibitor 3)
- HIP1 (huntingtin interacting protein 1)
- PSMD14 (proteasome 26S subunit, non-ATPase 14)
- TENT5A (terminal nucleotidyltransferase 5A)
- YWHAG (tyrosine 3-monooxygenase/tryptophan 5-monooxygenase activation protein gamma)
- UBR3 (ubiquitin protein ligase E3 component n-recognin 3)
- ANXA5 (annexin A5)
- DSCAM (DS cell adhesion molecule)
- JUN (Jun proto-oncogene, AP-1 transcription factor subunit)
- ST13 (ST13 Hsp70 interacting protein)
- ESYT2 (extended synaptotagmin 2)
- SPAG9 (sperm associated antigen 9)
- STC2 (stanniocalcin 2)
- HUWE1 (HECT, UBA and WWE domain containing E3 ubiquitin protein ligase 1)
- VEGFA (vascular endothelial growth factor A)
- SEPTIN9 (septin 9)
- UBA6 (ubiquitin like modifier activating enzyme 6)
- SMAD3 (SMAD family member 3)
- USP9Y (ubiquitin specific peptidase 9 Y-linked)
- BAG3 (BAG cochaperone 3)
- ZSWIM6 (zinc finger SWIM-type containing 6)
- KMT2C (lysine methyltransferase 2C)
- CLTC (clathrin heavy chain)
- SNX29 (sorting nexin 29)
- MAP2K1 (mitogen-activated protein kinase kinase 1)
- MMAB (metabolism of cobalamin associated B)
- COPA (coat protein complex I subunit alpha)
- ERO1A (endoplasmic reticulum oxidoreductase 1 alpha)
- NAV1 (neuron navigator 1)
- PFKFB4 (6-phosphofructo-2-kinase/fructose-2,6-biphosphatase 4)
- HSPH1 (heat shock protein family H (Hsp110) member 1)
- GBE1 (1,4-alpha-glucan branching enzyme 1)
- DYRK1A (dual specificity tyrosine phosphorylation regulated kinase 1A)
- SUCLG2 (succinate-CoA ligase GDP-forming subunit beta)
- SFPQ (splicing factor proline and glutamine rich)
- CAPN2 (calpain 2)
- AFTPH (aftiphilin)
- MARCHF7 (membrane associated ring-CH-type finger 7)
- NRXN3 (neurexin 3)
- TENT2 (terminal nucleotidyltransferase 2)
- FLNA (filamin A)
- CORO1C (coronin 1C)
- HAPSTR1 (HUWE1 associated protein modifying stress responses)
- WDR59 (WD repeat domain 59)
- RNF145 (ring finger protein 145)
- SLC6A6 (solute carrier family 6 member 6)
- HOOK2 (hook microtubule tethering protein 2)
- REV3L (REV3 like, DNA directed polymerase zeta catalytic subunit)
- IPO7 (importin 7)
- SMURF1 (SMAD specific E3 ubiquitin protein ligase 1)
- ADM (adrenomedullin)
- JARID2 (jumonji and AT-rich interaction domain containing 2)
- SEC24A (SEC24 homolog A, COPII component)
- C1D (C1D nuclear receptor corepressor)
- ELL2 (elongation factor for RNA polymerase II 2)
- AFF1 (ALF transcription elongation factor 1)
- MKLN1 (muskelin 1)
- ZNF292 (zinc finger protein 292)
- PAFAH1B1 (platelet activating factor acetylhydrolase 1b regulatory subunit 1)
- CTBP2 (C-terminal binding protein 2)
- UBQLN1 (ubiquilin 1)
- ELF2 (E74 like ETS transcription factor 2)
- SETD5 (SET domain containing 5)
- P4HA1 (prolyl 4-hydroxylase subunit alpha 1)
- BDP1 (BDP1 general transcription factor IIIB subunit)
- BRWD3 (bromodomain and WD repeat domain containing 3)
- PIK3C3 (phosphatidylinositol 3-kinase catalytic subunit type 3)
- RAB3GAP1 (RAB3 GTPase activating protein catalytic subunit 1)
- ICE1 (interactor of little elongation complex ELL subunit 1)
- ESCO1 (establishment of sister chromatid cohesion N-acetyltransferase 1)
- PHLDA1 (pleckstrin homology like domain family A member 1)
- SUPT6H (SPT6 homolog, histone chaperone and transcription elongation factor)
- SPART (spartin)
- ITGA2 (integrin subunit alpha 2)
- CNOT4 (CCR4-NOT transcription complex subunit 4)
- SRP54 (signal recognition particle 54)
- PSMD12 (proteasome 26S subunit, non-ATPase 12)
- ECPAS (Ecm29 proteasome adaptor and scaffold)
- VCP (valosin containing protein)
- SMG1 (SMG1 nonsense mediated mRNA decay associated PI3K related kinase)
- SF3B1 (splicing factor 3b subunit 1)

Decreased expression (100):
- GAPDH (glyceraldehyde-3-phosphate dehydrogenase)
- TMSB10 (thymosin beta 10)
- MT2A (metallothionein 2A)
- FTL (ferritin light chain)
- PTMA (prothymosin alpha)
- FN1 (fibronectin 1)
- VIM (vimentin)
- SERPINE1 (serpin family E member 1)
- SLC38A1 (solute carrier family 38 member 1)
- MT1X (metallothionein 1X)
- CALU (calumenin)
- LOX (lysyl oxidase)
- RPL37A (ribosomal protein L37a)
- VCL (vinculin)
- CALD1 (caldesmon 1)
- F3 (coagulation factor III, tissue factor)
- ZMYND8 (zinc finger MYND-type containing 8)
- RPS24 (ribosomal protein S24)
- STC1 (stanniocalcin 1)
- FBXL7 (F-box and leucine rich repeat protein 7)
- CCNI (cyclin I)
- HLA-B (major histocompatibility complex, class I, B)
- RPS19 (ribosomal protein S19)
- ZFAND3 (zinc finger AN1-type containing 3)
- PRKCA (protein kinase C alpha)
- RPL12 (ribosomal protein L12)
- GLIS3 (GLIS family zinc finger 3)
- NUCKS1 (nuclear casein kinase and cyclin dependent kinase substrate 1)
- RPLP2 (ribosomal protein lateral stalk subunit P2)
- RPL26 (ribosomal protein L26)
- H3-3B (H3.3 histone B)
- EXT1 (exostosin glycosyltransferase 1)
- S100A9 (S100 calcium binding protein A9)
- PRSS23 (serine protease 23)
- SPARC (secreted protein acidic and cysteine rich)
- COL1A1 (collagen type I alpha 1 chain)
- S100A6 (S100 calcium binding protein A6)
- B2M (beta-2-microglobulin)
- TM4SF1 (transmembrane 4 L six family member 1)
- CALM1 (calmodulin 1)
- COL1A2 (collagen type I alpha 2 chain)
- PLAUR (plasminogen activator, urokinase receptor)
- TAS2R14 (taste 2 receptor member 14)
- HMGA2 (high mobility group AT-hook 2)
- TRIO (trio Rho guanine nucleotide exchange factor)
- MED13L (mediator complex subunit 13L)
- ERC2 (ELKS/RAB6-interacting/CAST family member 2)
- QKI (QKI, KH domain containing RNA binding)
- MORF4L2 (mortality factor 4 like 2)
- FLOT1 (flotillin 1)
- EFNA5 (ephrin A5)
- AUTS2 (activator of transcription and developmental regulator AUTS2)
- PRKCE (protein kinase C epsilon)
- RPL35A (ribosomal protein L35a)
- PGK1 (phosphoglycerate kinase 1)
- POTEF (POTE ankyrin domain family member F)
- RBMS3 (RNA binding motif single stranded interacting protein 3)
- CAV1 (caveolin 1)
- TNS3 (tensin 3)
- GSE1 (Gse1 coiled-coil protein)
- MBD5 (methyl-CpG binding domain protein 5)
- PSD3 (pleckstrin and Sec7 domain containing 3)
- SLC38A2 (solute carrier family 38 member 2)
- LAMB3 (laminin subunit beta 3)
- WSB1 (WD repeat and SOCS box containing 1)
- SEMA5A (semaphorin 5A)
- TRPS1 (transcriptional repressor GATA binding 1)
- TFPI (tissue factor pathway inhibitor)
- RPS8 (ribosomal protein S8)
- RPS14 (ribosomal protein S14)
- CALR (calreticulin)
- ACTG1 (actin gamma 1)
- HNRNPK (heterogeneous nuclear ribonucleoprotein K)
- HSP90B1 (heat shock protein 90 beta family member 1)
- RRBP1 (ribosome binding protein 1)
- TPM4 (tropomyosin 4)
- NAV2 (neuron navigator 2)
- RPS5 (ribosomal protein S5)
- PABPC1 (poly(A) binding protein cytoplasmic 1)
- TMEM158 (transmembrane protein 158)
- UBB (ubiquitin B)
- CD44 (CD44 molecule (IN blood group))
- TPT1 (tumor protein, translationally-controlled 1)
- MAP4K4 (mitogen-activated protein kinase kinase kinase kinase 4)
- TUBB (tubulin beta class I)
- RPL28 (ribosomal protein L28)
- RAD51B (RAD51 paralog B)
- HLA-C (major histocompatibility complex, class I, C)
- PJA2 (praja ring finger ubiquitin ligase 2)
- FAF1 (Fas associated factor 1)
- LGALS1 (galectin 1)
- ATP5F1E (ATP synthase F1 subunit epsilon)
- P4HA2 (prolyl 4-hydroxylase subunit alpha 2)
- RBM6 (RNA binding motif protein 6)
- ERRFI1 (ERBB receptor feedback inhibitor 1)
- RFC3 (replication factor C subunit 3)
- HMGB2 (high mobility group box 2)
- PARP4 (poly(ADP-ribose) polymerase family member 4)
- PFN1 (profilin 1)
- PTPN14 (protein tyrosine phosphatase non-receptor type 14)
